Vemurafenib_SNU-1
Homo sapiens, Harmonizome dataset Tahoe Therapeutics Tahoe 100M Perturbation Atlas

Vemurafenib perturbation in SNU-1 cell line (Tahoe Therapeutics)

Set type: drug perturbation
Association: gene-drug perturbation associations by differential expression of gene following drug perturbation
Measurement: gene expression by RNA-seq

Increased expression (100):
CITED2, HDAC9, FER1L6, HSP90AA1, SGMS2, FOXP1, MYO5C, MKI67, DIAPH3, ANLN, RAB27B, NPAS2, ALDH1A2, ATAD2, ZNF608, MLIP, RFC3, GALNT5, GLI3, ANXA1, ASPM, SOX6, ZNF438, LMCD1, SYNE2,
SLC1A3, TOP2A, TACC2, PDE4B, MYOF, CORO1C, INTS6, SEMA3A, ABTB2, ARID1A, ARHGAP25, HEG1, PPP1R15A, ZMIZ1, NAV2, AFG2A, UNC13A, TJP1, CEP112, SPTAN1, DNMBP, BICD1, KIF11, SP100, EPS8,
PDE7B, SSBP3, ADAM32, BCOR, RRM2, SLC9A1, ITGA10, RAD18, EXOC2, MICAL2, CRPPA, KCNMA1, TPX2, MYC, SH3TC2, MCM8, BRIP1, AEBP2, SNX19, MMS22L, CMIP, STX18, KIF14, PBX3, ELMO1,
NCAPG2, CIP2A, CHI3L2, TM4SF1, CALM1, WNT2B, RSPRY1, NUSAP1, KNTC1, XIRP2, CDCP1, MARK2, HYCC1, ZNF532, ABCA10, CEMIP, LOC102724023, CKAP5, VRK1, SPC25, PRKCE, TBCA, HELLS, CENPP, SCLT1

Decreased expression (100):
PTMA GAPDH HSP90B1 RPS6 SCD GOLGA4 TXNRD1 ERO1A PABPC1 ADAM10 HSPA5 TPT1 MINDY2 RPL26 RPS8 S100A6 B2M ENOX1 ITGB1 TMSB4X RPL11 ENO1 GARS1 HSP90AB1 NAP1L1
FLNB ZNF292 ACTG1 RPL37A RPL35A RBM39 IMMP2L HSPA9 RPL19 RPL12 WSB1 RTN4 RPS2 EIF1 HSPD1 RPLP1 SQSTM1 PNISR RPS12 CAMTA1 NF1 RPS3 NAMPT CACNB4 DSCAM
LDHA RPLP2 ANK2 KDM3A NPM1 LOC112694756 RPS19 ZCCHC7 RPS27A ZMYM2 EIF4A2 CAMKMT MAP3K2 RPL36 RPS23 SSBP2 TBC1D5 CSDE1 BNIP3 PKM PYGB NUCKS1 RPL34 RPL13A PPP2R2A
RPLP0 DSTN MAP4 JMJD1C RPS13 TBL1XR1 QKI PARD3 PRRC2C NBEA SERPINB1 TMEM65 AGAP1 GSK3B RPL7A FTL RPL7 HNRNPA1 TAF1D NBAS EFNA5 ZBTB20 RPL9 P4HA1 RPS25
